AC-75-CE67_1uM
Homo sapiens, Harmonizome dataset NIBR DRUG-seq U2OS MoA Box Gene Expression Profiles

Dose=1uM (Novartis)

Set type: drug perturbation
Association: gene-drug perturbation associations by differential expression of gene following drug perturbation
Measurement: gene expression by RNA-seq

Increased expression (2):
- TNNT1 (troponin T1, slow skeletal type)
- RPS16 (ribosomal protein S16)

Decreased expression (1):
- JPT1 (Jupiter microtubule associated homolog 1)
